# Roles Bdh2 Regulating Fate GSE158256 1

Organism: Mus musculus
Source: Enrichr library RNAseq Automatic GEO Signatures Mouse
Set type: genes differentially expressed between conditions of a GEO RNA-seq study

Up-regulated or higher (250):
Syce1, Tbx3, Flt1, Smpd4, Slc27a3, Sparc, Dhrs4, Sall3, Pdgfra, Crybg3, Ncbp2, Crip2, Enox1, Lrrn2, Nagpa, Klhl13, Pdlim7, Gm42927, Srsf6, Dhrsx, Sall4, D1Pas1, Id1, Unc45b, Eif4g1,
Klhl22, Rarg, Nodal, Topors, Zfp532, Pmm2, Nde1, Nynrin, Lama3, Setd1b, Myc, Prdx6, Styxl2, Dtx3l, Hspb1, Nr0b1, Dusp4, B3gnt7, Grhl2, Tenm4, Jam2, Espl1, Dhx9, Cubn, Tcf7l1,
Rmp64, Rhox5, Mcl1, Mras, Twf2, Dppa2, Snrpn, Dusp9, Ddx39a, Igfbp3, Peg10, Exoc3l, Jade2, Actg1, Fjx1, Efnb2, Prickle1, Trib2, Foxd1, Tubb4b, Perp, Mtcl3, Nqo1, Gm17131, Dgcr8,
Ppp1r10, Pcyt1b, Spta1, Htra1, Peg3, Dyrk1a, Lamb1, Myrf, Pde2a, Myg1, Eif4g2, Carhsp1, Cdc20, Ccn2, Dyrk3, Fgf5, Prr14, Aqp3, Pign, Shisa2, Rpp25, Bend3, Pou3f1, Pcyt1a, Dab2,
Ube2c, S100g, Grik3, Foxd3, Tfg, Ino80c, H3f3b, Abcc5, Slc6a1, Foxi3, Hunk, Igf2bp1, Lrp2, Islr2, Epc2, Gm3052, Zfta, Crebbp, Hspa8, Utp20, Ngfr, Fat1, Slc12a2, Rigi, Baiap2,
Plk1, Coch, Gclm, Nptxr, Arid1a, Brd2, Zbtb2, Utp14b, Dido1, Mdm2, Srgn, Ajuba, Bahcc1, Slc23a1, Fst, Tle4, L1td1, Dnajb11, Hsph1, Aaas, Glul, Rtkn, Grb10, Sox17, Plagl1,
Epc1, Kdm2b, Zfp428, Nefh, Cachd1, Col4a2, Mat2a, Impact, Eif4g3, Gtse1, Hexim1, Vrtn, Cdk12, Stmn2, Srrt, E2f8, Ap2m1, Pitpnm2, Riox2, Lama1, Zfp365, Ncoa5, Nptx2, Dnmt3l, Col4a1,
Pth1r, Gata6, Enah, Cmas, Pim2, Dok2, Tpm3, Enpp2, Zc3h4, Gata4, Spink1, Tex19.1, Gm17132, Id2, Lrpap1, Tubb3, Thrap3, Spen, Pitx1, Zscan10, Hmgn1, Crim1, Id3, Rcor2, Bin1,
Trim6, Mb21d2, Lgals3, Dnmt3b, Trib1, Mest, Ldlr, Srxn1, Sack1h, Map1a, Fstl1, Safb, Cntfr, Sox7, Kdm3a, Ncoa3, Nefl, Gpatch3, Sirt1, Zmiz1, Ina, Shisa6, Mylpf, Itgb4, Tchh,
Pml, Pros1, Mycn, Hmgn2, Eomes, Slc28a1, Robo4, Cbr3, Dhcr24, Tex13b, Neto2, Ankrd33b, Sfpq, Zfp423, Tasor2, Rpl10l, Sf3b3, Irak3, Pgd, Son, Adap1, Hnrnpm, Ddah1, Icosl, Ahnak

Down-regulated or lower (250):
1700013H16Rik, 2810025M15Rik, 3110053B16Rik, A4galt, Aasdh, Abca7, Abtb1, Acap1, Acss1, Adss1, Aktip, Aldh18a1, Aldh1l2, Aldh6a1, Ank3, Ankra2, Ano9, Aplp1, Appl1, Arf5, Arhgap30, Arl14ep, Arl3, Asns, Atp1a2,
Atp8a1, AU018091, B230219D22Rik, Baiap2l1, Bcorl1, Bin2, Bmf, Bmp7, C1galt1, CAAA01093181.2, Cadm4, Calb2, Camkk2, Camta1, Cbs, Ccdc112, Cd2ap, Cd9, Cdk18, Cdkn1c, Cebpg, Celsr3, Cep131, Chac1, Cisd3,
Cnpy1, Coq2, Crabp1, Crb3, Crebzf, Cryzl1, Csnk1e, Cth, Dclk2, Ddit3, Ddit4, Dennd4b, Ell3, Ephx2, Epm2aip1, Extl1, Ezh1, Fam199x, Fam241b, Fbln1, Fgd5, Flot1, Flot2, Fut9, Fxyd6,
Gad1, Gch1, Gdf15, Ghitm, Gjb2, Glipr2, Glod4, Gm4322, Gpa33, Gpt2, Gstm1, Gstm6, H1f3, H2bc14, Hdac11, Hibadh, Hrk, Hs3st3b1, Hscb, Hsd17b10, Hsd17b8, Hspb6, Idh2, Ifitm1, Igf2,
Igsf3, Igsf8, Itpr1, Ivns1abp, Jakmip1, Jund, Kif21b, Kit, Klf15, Ldhb, Lefty2, Lemd1, Lrp11, Lrrc31, Ly6g6e, Ly75, Lyrm9, Man2a2, Mcm8, Megf8, Mettl23, Mipol1, Mogat2, Msi1, Mthfd2,
Mtm1, Mturn, Myo1b, Ndrg2, Nek1, Nemp1, Nfe2l3, Nudt8, Nupr1, Nxf3, Ogt, Ooep, Pcca, Pck2, Pdcd4, Pecam1, Pgc, Phyhd1, Pigyl, Pja2, Plag1, Pnma2, Pnma5, Polr3gl, Pot1a,
Ppfia4, Ppic, Ppip5k1, Ppp6r2, Prkcz, Prmt7, Prrc1, Prss41, Psat1, Psma8, Pxylp1, Pycr1, Rab5b, Rabac1, Rad51c, Rasgrp1, Rasgrp4, Rccd1, Reep6, Rfx5, Rhbdd1, Rinl, Rprd1a, Rragb, Rras,
Rsrp1, Cabp1, Sat1, Scarb1, Septin1, Setd6, Sft2d2, Slc12a6, Slc15a2, Slc1a4, Slc1a5, Slc25a36, Slc25a37, Slc25a42, Slc2a8, Slc38a4, Slc4a7, Slc67a1, Slc68a1, Slc6a9, Slfn9, Socs3, Sptb, Stam, Stard5,
Stat2, Stat5b, Sugp2, Tagln, Tcte2, Tdrd12, Tead4, Tex14, Tfap2c, Tfcp2, Tfrc, Thap3, Tjp3, Tm7sf2, Tmem209, Tmem82, Tmem94, Tmtc4, Trh, Trib3, Trim56, Triml1, Trit1, Tspo, Tst,
Uba3, Ubap1l, Ubash3a, Ube2h, Ube2t, Ufsp2, Usp11, Usp28, Vldlr, Wasf3, Xlr5a, Yae1d1, Ybx2, Zbtb18, Zbtb26, Zc3h6, Zdhhc20, Zfp277, Zfp322a, Zfp397, Zfp866, Zfp992, Zkscan3, Zkscan8, Zmym6

Study: GSE158256
